# CPC002 HA1E 6H-quercetin-10.0

Organism: Homo sapiens
Source: Enrichr library LINCS L1000 Chem Pert
Set type: genes differentially expressed after treatment with a drug or compound
Resource: https://clue.io/

Up-regulated or higher (88):
ABCA4, ACO2, ACTL7A, ADCY9, AGRN, AHCYL2, ANK1, APOC4, ASGR2, ASRGL1, ATF2, ATF7IP, ATP6V0C, BIRC2, BNC2, BRCA2, C2orf68, C6orf62, CASP6, CD300A, CDC14A, CDC45, CDV3, CEND1, CEP76,
CLCNKB, COX7A2, COX7B, CPD, CYP1A2, DCAF7, DDX27, DECR2, DNAJC6, ENOX2, EPAS1, ETF1, EYA2, FAM174B, FAM184A, FAM53B, FGFR3, GABRP, GRN, GZMK, HUS1, ID4, IFIT2, IFT74, IL12A,
INPP5B, ITCH, KANSL1L, KCNJ16, KDELR2, KRT31, LILRA2, LIMCH1, LONP2, MAP4K5, MAPRE3, MTHFD2, NPM1, NR4A3, NTRK1, NTRK2, NTRK3, OGT, PNOC, POLR2B, PPFIBP2, PPIA, PPP1R9A, PRDM16, PRPF18,
PTBP2, PTGDR, PUS7L, SULT1E1, SYTL2, TCP11L1, TGFBR2, TGM2, TM9SF1, TNFAIP8, UBAP2L, UTP25, ZP2

Down-regulated or lower (58):
CPNE6, ANKRD36BP2, COG4, ZXDB, HTATSF1, DNAAF2, ATXN7L1, HCN2, HOMER2, PHKG2, BABAM2, FAM149B1, PAK1, ALDH7A1, DOCK5, CALCRL, CCL18, NUP93, CHI3L2, ITGB5, CHI3L1, NQO2, EIF2B3, DYRK2, SOX11,
H2BC8, ATP13A3, APOE, AAGAB, EPO, HAVCR1, PTPN1, ZXDC, ARHGAP25, FAM13A, CCHCR1, VPS28, UTP14A, GET1, MBOAT7, APOC2, CALML5, ATXN2L, ATP6V1D, STAT5B, TSPAN3, CDK5RAP3, BSPRY, DTNA, DLEC1,
EGR4, ZNF821, CFLAR, COMT, DNAJB6, CSN2, GLO1, RPIA
